Set: CPC020 A375 6H-BRD-K58306044-10.0
Species: Homo sapiens
Database: Enrichr library LINCS L1000 Chem Pert
Set type: genes differentially expressed after treatment with a drug or compound
Resource: https://clue.io/

Up-regulated or higher (137):
- AASS (aminoadipate-semialdehyde synthase)
- ACO1 (aconitase 1)
- ADAM11 (ADAM metallopeptidase domain 11)
- ADCY2 (adenylate cyclase 2)
- ADCYAP1 (adenylate cyclase activating polypeptide 1)
- ADH5 (alcohol dehydrogenase 5 (class III), chi polypeptide)
- AGO2 (argonaute RISC catalytic component 2)
- ALDH7A1 (aldehyde dehydrogenase 7 family member A1)
- AMDHD2 (amidohydrolase domain containing 2)
- AP2S1 (adaptor related protein complex 2 subunit sigma 1)
- APBA1 (amyloid beta precursor protein binding family A member 1)
- APOE (apolipoprotein E)
- AQP1 (aquaporin 1 (Colton blood group))
- ARHGAP33 (Rho GTPase activating protein 33)
- ARHGAP35 (Rho GTPase activating protein 35)
- ARHGEF17 (Rho guanine nucleotide exchange factor 17)
- ARID3B (AT-rich interaction domain 3B)
- ARID5B (AT-rich interaction domain 5B)
- ARMC1 (armadillo repeat containing 1)
- ASRGL1 (asparaginase and isoaspartyl peptidase 1)
- ATN1 (atrophin 1)
- ATP11A (ATPase phospholipid transporting 11A)
- ATP1A1 (ATPase Na+/K+ transporting subunit alpha 1)
- ATP2B1 (ATPase plasma membrane Ca2+ transporting 1)
- ATP2B3 (ATPase plasma membrane Ca2+ transporting 3)
- ATP2C1 (ATPase secretory pathway Ca2+ transporting 1)
- ATP5F1D (ATP synthase F1 subunit delta)
- ATXN10 (ataxin 10)
- ATXN2L (ataxin 2 like)
- AURKA (aurora kinase A)
- BAP1 (BRCA1 associated deubiquitinase 1)
- BAZ2A (bromodomain adjacent to zinc finger domain 2A)
- BCR (BCR activator of RhoGEF and GTPase)
- BTF3P11 (basic transcription factor 3 pseudogene 11)
- BZW1 (basic leucine zipper and W2 domains 1)
- C11orf71 (chromosome 11 open reading frame 71)
- C1orf115 (chromosome 1 open reading frame 115)
- C2CD5 (C2 calcium dependent domain containing 5)
- CACNB2 (calcium voltage-gated channel auxiliary subunit beta 2)
- CACNG4 (calcium voltage-gated channel auxiliary subunit gamma 4)
- CACNG5 (calcium voltage-gated channel auxiliary subunit gamma 5)
- CARMIL1 (capping protein regulator and myosin 1 linker 1)
- CASP6 (caspase 6)
- CASQ1 (calsequestrin 1)
- CCDC59 (coiled-coil domain containing 59)
- CCDC91 (coiled-coil domain containing 91)
- CCL2 (C-C motif chemokine ligand 2)
- CCL25 (C-C motif chemokine ligand 25)
- CCND2 (cyclin D2)
- CCR9 (C-C motif chemokine receptor 9)
- CD44 (CD44 molecule (IN blood group))
- CERS4 (ceramide synthase 4)
- CFH (complement factor H)
- CLDN7 (claudin 7)
- CLEC16A (C-type lectin domain containing 16A)
- COL19A1 (collagen type XIX alpha 1 chain)
- COPS8 (COP9 signalosome subunit 8)
- CSTF2T (cleavage stimulation factor subunit 2 tau variant)
- CTF1 (cardiotrophin 1)
- CUL4B (cullin 4B)
- CYSLTR2 (cysteinyl leukotriene receptor 2)
- CYTH1 (cytohesin 1)
- DCUN1D4 (defective in cullin neddylation 1 domain containing 4)
- DDX28 (DEAD-box helicase 28)
- DDX31 (DEAD-box helicase 31)
- DERA (deoxyribose-phosphate aldolase)
- DHRS7 (dehydrogenase/reductase 7)
- DLEC1 (DLEC1 cilia and flagella associated protein)
- EDEM3 (ER degradation enhancing alpha-mannosidase like protein 3)
- EIF4E (eukaryotic translation initiation factor 4E)
- EMC7 (ER membrane protein complex subunit 7)
- EN1 (engrailed homeobox 1)
- EPB41L3 (erythrocyte membrane protein band 4.1 like 3)
- EPOR (erythropoietin receptor)
- EZH2 (enhancer of zeste 2 polycomb repressive complex 2 subunit)
- FOXC2 (forkhead box C2)
- FZD3 (frizzled class receptor 3)
- GABRB3 (gamma-aminobutyric acid type A receptor subunit beta3)
- GNG5 (G protein subunit gamma 5)
- GTF2H2B (general transcription factor IIH subunit 2B (pseudogene))
- HAX1 (HCLS1 associated protein X-1)
- HNF4G (hepatocyte nuclear factor 4 gamma)
- HOMER2 (homer scaffold protein 2)
- HSD17B11 (hydroxysteroid 17-beta dehydrogenase 11)
- HTR3A (5-hydroxytryptamine receptor 3A)
- IL17RC (interleukin 17 receptor C)
- IL1R1 (interleukin 1 receptor type 1)
- INTS9 (integrator complex subunit 9)
- ITGA2B (integrin subunit alpha 2b)
- ITGBL1 (integrin subunit beta like 1)
- JPT2 (Jupiter microtubule associated homolog 2)
- KIF5C (kinesin family member 5C)
- KIR3DX1 (killer cell immunoglobulin like receptor, three Ig domains X1 (pseudogene))
- LAP3 (leucine aminopeptidase 3)
- LDAH (lipid droplet associated hydrolase)
- LDB3 (LIM domain binding 3)
- LOXL3 (lysyl oxidase like 3)
- LRPAP1 (LDL receptor related protein associated protein 1)
- NABP1 (nucleic acid binding protein 1)
- NOSIP (nitric oxide synthase interacting protein)
- NOTCH1 (notch receptor 1)
- NPM1 (nucleophosmin 1)
- NPR1 (natriuretic peptide receptor 1)
- NR0B1 (nuclear receptor subfamily 0 group B member 1)
- NR0B2 (nuclear receptor subfamily 0 group B member 2)
- NRTN (neurturin)
- OGFRL1 (opioid growth factor receptor like 1)
- PHKB (phosphorylase kinase regulatory subunit beta)
- PKP3 (plakophilin 3)
- PPIL2 (peptidylprolyl isomerase like 2)
- PRCP (prolylcarboxypeptidase)
- QTGAL (queuosine-tRNA galactosyltransferase)
- RAC2 (Rac family small GTPase 2)
- RAD50 (RAD50 double strand break repair protein)
- RAP1GAP (RAP1 GTPase activating protein)
- RASGRF1 (Ras protein specific guanine nucleotide releasing factor 1)
- RNGTT (RNA guanylyltransferase and 5'-phosphatase)
- SIGLEC8 (sialic acid binding Ig like lectin 8)
- SMNDC1 (survival motor neuron domain containing 1)
- SPEN (spen family transcriptional repressor)
- SPICE1 (spindle and centriole associated protein 1)
- SYK (spleen associated tyrosine kinase)
- TAF1A (TATA-box binding protein associated factor, RNA polymerase I subunit A)
- TCERG1 (transcription elongation regulator 1)
- TCF12 (transcription factor 12)
- TCP10L3 (t-complex 10 like 3 (pseudogene))
- TM4SF1 (transmembrane 4 L six family member 1)
- TMCO1 (transmembrane and coiled-coil domains 1)
- TOR1AIP1 (torsin 1A interacting protein 1)
- UBE2C (ubiquitin conjugating enzyme E2 C)
- UBQLN2 (ubiquilin 2)
- UGCG (UDP-glucose ceramide glucosyltransferase)
- URI1 (URI1 prefoldin like chaperone)
- UTP14A (UTP14A small subunit processome component)
- XBP1 (X-box binding protein 1)
- ZNF148 (zinc finger protein 148)
- ZNF768 (zinc finger protein 768)

Down-regulated or lower (35):
EIF5A, H2BC8, SCP2, CRYBB1, CCNC, ABCD1, HFE, BBS4, CRY2, CCNL2, CACNA1I, HBB, TBP, OXCT1, CLEC7A, ARHGAP33, DLD, CENPC, COL6A1, ATRX, EGFR, APAF1, NPRL2, CDK16, CHD3,
TFDP1, LYRM1, DAXX, ATF7IP, ADO, LINC01565, CALR, EBP, EML3, AP3S2
